Organism: Homo sapiens
Source: Harmonizome dataset Tahoe Therapeutics Tahoe 100M Perturbation Atlas
Set type: drug perturbation
Association: gene-drug perturbation associations by differential expression of gene following drug perturbation
Measurement: gene expression by RNA-seq

Increased expression (100):
MT2A, PRELID2, ENO1, GBE1, FTH1, SIPA1L3, FLNA, DCBLD2, HSP90AB1, ITGA3, UACA, RPS12, PAX8, ITGB8, RHEX, CLDN4, LDHA, RPS3, RPL21, FOSL1, TOP2A, GPRC5A, RPL18, ZFP36L1, SLTM,
CSDE1, ANP32B, FHIT, EGR1, VIM, RPS7, RPS17, SEC14L1, ITPR3, ALCAM, ANGPTL4, MACROD2, UBA6, BNIP3L, HILPDA, SRRM2, ANXA3, MIDEAS, ANKRD12, WEE1, NUP58, VCL, RNASEH2A, YEATS2, RPL17-C18orf32,
SYNE2, SMC4, CIP2A, TMBIM6, CDK19, HYOU1, SFXN1, AGRN, DTL, HSP90AA1, DIAPH3, LIMCH1, PTPN3, GPX4, SREK1, RAI1, TPI1, VCAN, BNIP3, WWOX, KLF6, LAMA5, DAPK3, CD46, DHRS3,
KIF23, ENO2, RPL35, RPLP2, STAU2, NCAPG2, RAD51B, FBXL5, GAS2L3, TOP6BL, MEAK7, PLEKHA1, GALNT12, NFE2L1, TBC1D5, ITGB4, MACC1, MBD5, DHRS2, EFNA5, DDIT4, RHOF, MYC, DHRS7, FANCC

Decreased expression (100):
GAPDH, ACTG1, AHNAK, HSPA5, RPL35A, TPT1, TMSB4X, CCND1, PABPC1, S100A10, EIF1, KRT7, HSP90B1, IGFBP3, RPL34, HNRNPA2B1, ASPH, DSG2, RPS6, UBE2E2, UBC, EIF4A2, EMP1, PTMA, LAMB3,
CANX, ANKRD11, ANKRD10, RPL8, TBL1XR1, KDM3A, RSL1D1, IARS1, MAP4, DEK, H1-0, RPL32, LMAN1, NPM1, APP, GNB1, CTNNA1, NUCKS1, PPP2R2A, FUS, DDX5, HNRNPU, CD2AP, LAMA4, SMAD3,
AP2B1, GOLGA4, SEPTIN7, RPS19, CD44, PGK1, ANKHD1, DYRK1A, NCOR1, ANXA2, ASH1L, PLCB4, WAC, WWC1, CLINT1, TXNRD1, LOC112694756, VDAC1, GOLGB1, FBXO11, ACTN4, RBM39, CALM2, MED13, EPB41L2,
CDK12, RPL14, RPL38, RPS11, SETD5, RPL4, RTN3, IGF2BP2, HNRNPK, RPS15, FXR1, SMURF2, HNRNPC, MKLN1, LARP1, ARPC2, MAP3K2, NOP58, ST13, GNAS, ZSWIM6, ELF3, ZFAND3, NUFIP2, RAB3GAP1

Gene set: Tetracycline (hydrochloride)_HEC-1-A
Tetracycline (hydrochloride) perturbation in HEC-1-A cell line (Tahoe Therapeutics)
